Voriconazole_A-427
Homo sapiens, Harmonizome dataset Tahoe Therapeutics Tahoe 100M Perturbation Atlas

Voriconazole perturbation in A-427 cell line (Tahoe Therapeutics)

Set type: drug perturbation
Association: gene-drug perturbation associations by differential expression of gene following drug perturbation
Measurement: gene expression by RNA-seq

Increased expression (100):
- NLGN1 (neuroligin 1)
- MMP12 (matrix metallopeptidase 12)
- TXNRD1 (thioredoxin reductase 1)
- CELF2 (CUGBP Elav-like family member 2)
- ZBTB20 (zinc finger and BTB domain containing 20)
- TENM3 (teneurin transmembrane protein 3)
- WDR43 (WD repeat domain 43)
- BIRC2 (baculoviral IAP repeat containing 2)
- BIRC3 (baculoviral IAP repeat containing 3)
- SERPINB2 (serpin family B member 2)
- PDE4D (phosphodiesterase 4D)
- UAP1 (UDP-N-acetylglucosamine pyrophosphorylase 1)
- EGLN1 (egl-9 family hypoxia inducible factor 1)
- NCEH1 (neutral cholesterol ester hydrolase 1)
- NEK7 (NIMA related kinase 7)
- PDGFC (platelet derived growth factor C)
- ECT2 (epithelial cell transforming 2)
- ERRFI1 (ERBB receptor feedback inhibitor 1)
- SLC2A3 (solute carrier family 2 member 3)
- CCNL1 (cyclin L1)
- OXR1 (oxidation resistance 1)
- PHLDA1 (pleckstrin homology like domain family A member 1)
- DCBLD2 (discoidin, CUB and LCCL domain containing 2)
- CARD16 (caspase recruitment domain family member 16)
- SMURF2 (SMAD specific E3 ubiquitin protein ligase 2)
- LMO7 (LIM domain 7)
- NR5A2 (nuclear receptor subfamily 5 group A member 2)
- PCDH7 (protocadherin 7)
- ETNK1 (ethanolamine kinase 1)
- NFAT5 (nuclear factor of activated T cells 5)
- ADAM17 (ADAM metallopeptidase domain 17)
- BIRC6 (baculoviral IAP repeat containing 6)
- DPYD (dihydropyrimidine dehydrogenase)
- RTN4 (reticulon 4)
- SEMA3C (semaphorin 3C)
- VCL (vinculin)
- STARD4 (StAR related lipid transfer domain containing 4)
- CCN2 (cellular communication network factor 2)
- BCHE (butyrylcholinesterase)
- TIGAR (TP53 induced glycolysis regulatory phosphatase)
- DLC1 (DLC1 Rho GTPase activating protein)
- POTEF (POTE ankyrin domain family member F)
- TMEM41B (transmembrane protein 41B)
- EXOC6B (exocyst complex component 6B)
- ARL5B (ARF like GTPase 5B)
- ITGBL1 (integrin subunit beta like 1)
- XPO1 (exportin 1)
- HIVEP2 (HIVEP zinc finger 2)
- PUM2 (pumilio RNA binding family member 2)
- CLTC (clathrin heavy chain)
- MKI67 (marker of proliferation Ki-67)
- SNCA (synuclein alpha)
- ATP5F1B (ATP synthase F1 subunit beta)
- ERBIN (erbb2 interacting protein)
- EIF4G2 (eukaryotic translation initiation factor 4 gamma 2)
- YES1 (YES proto-oncogene 1, Src family tyrosine kinase)
- RNF13 (ring finger protein 13)
- FER (FER tyrosine kinase)
- SLC49A4 (solute carrier family 49 member 4)
- CCSER1 (coiled-coil serine rich protein 1)
- ADGRG6 (adhesion G protein-coupled receptor G6)
- NLN (neurolysin)
- IPO7 (importin 7)
- PABPC1 (poly(A) binding protein cytoplasmic 1)
- CNBP (CCHC-type zinc finger nucleic acid binding protein)
- DST (dystonin)
- CDCA2 (cell division cycle associated 2)
- KPNA4 (karyopherin subunit alpha 4)
- CEP95 (centrosomal protein 95)
- CRISPLD1 (cysteine rich secretory protein LCCL domain containing 1)
- SPIRE1 (spire type actin nucleation factor 1)
- ANKUB1 (ankyrin repeat and ubiquitin domain containing 1)
- CHD1 (chromodomain helicase DNA binding protein 1)
- CRIM1 (cysteine rich transmembrane BMP regulator 1)
- ACTR2 (actin related protein 2)
- MYCBP2 (MYC binding protein 2)
- PLK2 (polo like kinase 2)
- SBF2 (SET binding factor 2)
- YAP1 (Yes1 associated transcriptional regulator)
- SLC38A2 (solute carrier family 38 member 2)
- SACS (sacsin molecular chaperone)
- MARCHF4 (membrane associated ring-CH-type finger 4)
- NUP153 (nucleoporin 153)
- EIF4G1 (eukaryotic translation initiation factor 4 gamma 1)
- TJP1 (tight junction protein 1)
- BLTP1 (bridge-like lipid transfer protein family member 1)
- MPG (N-methylpurine DNA glycosylase)
- GAPDH (glyceraldehyde-3-phosphate dehydrogenase)
- EDN1 (endothelin 1)
- TCERG1 (transcription elongation regulator 1)
- ETV5 (ETS variant transcription factor 5)
- ATAD2B (ATPase family AAA domain containing 2B)
- KLHL24 (kelch like family member 24)
- TMEM123 (transmembrane protein 123)
- SP3 (Sp3 transcription factor)
- TMEM131 (transmembrane protein 131)
- CEP70 (centrosomal protein 70)
- PTBP3 (polypyrimidine tract binding protein 3)
- ATL2 (atlastin GTPase 2)
- DDAH1 (dimethylarginine dimethylaminohydrolase 1)

Decreased expression (100):
- SCD (stearoyl-CoA desaturase)
- HSP90AA1 (heat shock protein 90 alpha family class A member 1)
- VIM (vimentin)
- HMGA2 (high mobility group AT-hook 2)
- PTMA (prothymosin alpha)
- TMSB10 (thymosin beta 10)
- TPT1 (tumor protein, translationally-controlled 1)
- HSP90B1 (heat shock protein 90 beta family member 1)
- PITPNC1 (phosphatidylinositol transfer protein cytoplasmic 1)
- FTL (ferritin light chain)
- INTS6 (integrator complex subunit 6)
- RPS8 (ribosomal protein S8)
- NAP1L1 (nucleosome assembly protein 1 like 1)
- LRRC23 (leucine rich repeat containing 23)
- NHSL1 (NHS like 1)
- GNAS (GNAS complex locus)
- RPL35A (ribosomal protein L35a)
- EIF4G3 (eukaryotic translation initiation factor 4 gamma 3)
- SLC7A11 (solute carrier family 7 member 11)
- NUCKS1 (nuclear casein kinase and cyclin dependent kinase substrate 1)
- HSPA5 (heat shock protein family A (Hsp70) member 5)
- MACF1 (microtubule actin crosslinking factor 1)
- CUX1 (cut like homeobox 1)
- RPL19 (ribosomal protein L19)
- RPL23 (ribosomal protein L23)
- ARID4B (AT-rich interaction domain 4B)
- EIF1 (eukaryotic translation initiation factor 1)
- ASPH (aspartate beta-hydroxylase)
- S100A6 (S100 calcium binding protein A6)
- TAF1D (TATA-box binding protein associated factor, RNA polymerase I subunit D)
- HNRNPA2B1 (heterogeneous nuclear ribonucleoprotein A2/B1)
- HSPB1 (heat shock protein family B (small) member 1)
- IFIH1 (interferon induced with helicase C domain 1)
- KPNB1 (karyopherin subunit beta 1)
- RPL34 (ribosomal protein L34)
- WNK1 (WNK lysine deficient protein kinase 1)
- RPS3 (ribosomal protein S3)
- AHNAK (AHNAK nucleoprotein)
- ERC1 (ELKS/RAB6-interacting/CAST family member 1)
- RBM39 (RNA binding motif protein 39)
- DENND5A (DENN domain containing 5A)
- NR2F1 (nuclear receptor subfamily 2 group F member 1)
- TPM4 (tropomyosin 4)
- RPL37A (ribosomal protein L37a)
- HSPD1 (heat shock protein family D (Hsp60) member 1)
- PAFAH1B1 (platelet activating factor acetylhydrolase 1b regulatory subunit 1)
- BCL6 (BCL6 transcription repressor)
- RLF (RLF zinc finger)
- ADIPOR2 (adiponectin receptor 2)
- RPL36 (ribosomal protein L36)
- BABAM2 (BRISC and BRCA1 A complex member 2)
- SLC38A1 (solute carrier family 38 member 1)
- GNB1 (G protein subunit beta 1)
- KMT2E (lysine methyltransferase 2E (inactive))
- ASXL1 (ASXL transcriptional regulator 1)
- TNFRSF10D (TNF receptor superfamily member 10d)
- SKP1 (S-phase kinase associated protein 1)
- RPS12 (ribosomal protein S12)
- VTI1A (vesicle transport through interaction with t-SNAREs 1A)
- HSPA9 (heat shock protein family A (Hsp70) member 9)
- TFRC (transferrin receptor)
- AREG (amphiregulin)
- SQSTM1 (sequestosome 1)
- YBX3 (Y-box binding protein 3)
- SPDYA (speedy/RINGO cell cycle regulator family member A)
- DENND1A (DENN domain containing 1A)
- SRSF7 (serine and arginine rich splicing factor 7)
- NUFIP2 (nuclear FMR1 interacting protein 2)
- MBD5 (methyl-CpG binding domain protein 5)
- RPL12 (ribosomal protein L12)
- MORF4L2 (mortality factor 4 like 2)
- CALR (calreticulin)
- EHBP1 (EH domain binding protein 1)
- TPI1 (triosephosphate isomerase 1)
- HNRNPK (heterogeneous nuclear ribonucleoprotein K)
- IGF2BP3 (insulin like growth factor 2 mRNA binding protein 3)
- RIMS2 (regulating synaptic membrane exocytosis 2)
- CNRIP1 (cannabinoid receptor interacting protein 1)
- DIP2B (DIP2 acetate--CoA ligase B (putative))
- ANXA2 (annexin A2)
- TTC3 (tetratricopeptide repeat domain 3)
- SF3B2 (splicing factor 3b subunit 2)
- CAP1 (cyclase associated actin cytoskeleton regulatory protein 1)
- KDM4B (lysine demethylase 4B)
- TNRC18 (trinucleotide repeat containing 18)
- GOLGA4 (golgin A4)
- PIK3R3 (phosphoinositide-3-kinase regulatory subunit 3)
- CSNK1A1 (casein kinase 1 alpha 1)
- RPL37 (ribosomal protein L37)
- S100A10 (S100 calcium binding protein A10)
- UBE2B (ubiquitin conjugating enzyme E2 B)
- CANX (calnexin)
- RPLP1 (ribosomal protein lateral stalk subunit P1)
- RPL31 (ribosomal protein L31)
- KDM3A (lysine demethylase 3A)
- RAB7A (RAB7A, member RAS oncogene family)
- GSK3B (glycogen synthase kinase 3 beta)
- BNIP3 (BCL2 interacting protein 3)
- RPS25 (ribosomal protein S25)
- ASAP1 (ArfGAP with SH3 domain, ankyrin repeat and PH domain 1)
